Gene set: BD-51-DB15_0.1uM
Species: Homo sapiens
Database: Harmonizome dataset NIBR DRUG-seq U2OS MoA Box Gene Expression Profiles
Description: Dose=0.1uM, 2-Hydroxy-4-(2,2,3,3,3-pentafluoropropoxy)benzoic acid (Novartis, 9795862)
Link: https://pubchem.ncbi.nlm.nih.gov/compound/9795862
Set type: drug perturbation
Association: gene-drug perturbation associations by differential expression of gene following drug perturbation
Measurement: gene expression by RNA-seq

Increased expression (2):
SKP1, RPL11
